CETN3
Homo sapiens, CM4AI KOLF21J CRISPRi Gene Perturbation Atlas, Harmonizome

Up-regulated genes (255):
ABCA8, ABTB1, ACAN, ACAP1, ADORA2A, ADRB2, AHNAK2, AK8, AKAP5, AKAP7, ALDH8A1, ALKAL1, ANKRD28, AP5S1, APOL3, AQP4, ARHGEF6, ART1, ATG9A, B4GALNT1, BBC3, BCAS1, BDKRB1, BDKRB2, BHLHA9,
BTC, BTN1A1, BTNL9, C10orf67, C18orf63, C1orf141, C8orf48, CABCOCO1, CARD6, CBR3, CBX5, CCDC7, CCL3, CCL5, CD101, CD300A, CD8A, CDC42BPA, CDK5R2, CEBPA, CEP120, CES3, CFAP65, CFAP97, CHCHD1,
CHIT1, CHRNA6, CIMIP1, CLCF1, CLDN19, COL19A1, COX7A1, CPEB4, CTSO, CTXND1, CWC27, CXorf58, CYP4A22, DERPC, DIABLO, DLL4, DLX4, DMBX1, DMRTB1, DMRTC1, DNAJC22, DQX1, DSC1, DSG1, ENKD1,
EPX, ERFL, ESRP1, EXOC1L, FABP9, FAM209A, FBXO25, FGF23, FNDC1, FRK, GABRG1, GBP4, GDF9, GDPD3, GJA9, GOLGA8R, GPR150, GPR158, GPR61, GPRASP2, GPSM3, GRM6, GTF3C4, GTSF1, GUCY2F,
H2AC1, H3-7, HAS1, HBA1, HCFC1, HCRTR2, HCST, HES3, HIC1, HIPK4, HNF1B, IER5L, IL23R, INSM1, IRF5, ITPRIP, IZUMO1, KLF1, KLHDC8A, KRT15, KRT17, LDLRAD2, LIMD1, LMX1B, LOC114841035,
LOC124900192, LOC124903233, LOC124906892, LOXHD1, LRP2BP, LURAP1L, LY6K, LYPD6, MAGEA2, MAGED4B, MAGIX, MAL, MEP1B, MESP2, METTL24, MGAM, MROH6, MRPL53, MSH6, MUSK, MYBPC3, MYH13, MYOCOS, NCOR2, NEK2,
NEK3, NIPAL4, NKIRAS2, NMUR1, NOS2, NPIPA8, NR1I3, NTF4, NYX, OAZ3, ODAD2, OGFOD2, OPRK1, OR13A1, OSGIN1, OTUB2, P2RY13, PAM16, PBOV1, PCDHAC2, PCDHB11, PCDHB7, PCDHGC3, PDE10A, PDE6A,
PHF21B, PHYHIPL, PLA2G4D, PLEKHN1, POLR3H, POPDC2, PRB2, PRDM16, PRH2, PSORS1C2, PVALEF, RBMS1, REXO4, RGS9BP, RIC8A, RIPOR1, RNF113B, RPL27A, RTL5, RTL8B, RUNX3, SAPCD1, SCGN, SEL1L2, SERINC3,
SLAMF1, SLC13A2, SLC16A6, SLC26A1, SLC45A4, SNAI2, SNRPA, SNX16, SNX20, SP100, SPDYC, SPDYE9, SPMIP11, SPMIP2, SPMIP8, SRBD1, ST6GALNAC1, STMN4, TEKTL1, TEX35, TGS1, THPO, THSD8, TIGD6, TM4SF18,
TMEM150B, TMEM176A, TMEM233, TMEM61, TMIGD1, TMPRSS13, TMPRSS15, TOP6BL, TREH, TRIM62, TRPM1, TUBB1, UBA7, UBE2U, UBE2V2, UCHL1, UPK3A, VPS26C, VWA3B, VWC2L, VXN, WFDC5, YY2, ZC3H6, ZFP92,
ZKSCAN7, ZMYND10, ZNF648, ZNF804A, ZNF850
